Argonaute Phosphorylation Microrna-Mediated Polya GSE89940 2
Homo sapiens, Enrichr library RNAseq Automatic GEO Signatures Human

Study: GSE89940
Set type: genes differentially expressed between conditions of a GEO RNA-seq study

Up-regulated or higher (250):
ACBD5 ACP2 ACVR2B ADAM19 ADAM9 ADAMTS2 ADGRA2 ADGRG6 AGO2 AHNAK AMOTL2 ANK1 ANTXR1 ANXA5 ANXA6 AP1S2 APOBEC3B ARHGEF2 ARSB ATF7 ATL3 ATOH8 ATP5F1AP10 AXIN2 B2M
BMP4 BMPR2 CAP2 CASP7 CCND1 CD59 CDC23 CDKL5 CDKN3 CHST3 CLIC4 CLOCK CNTNAP3 CNTNAP3B COCH COL4A5 COL6A1 COL9A3 CPNE2 CREB3L2 CREB3L3 CRTAP CSPG4 CUEDC1 CYB5R3
DCBLD2 DCP2 DCUN1D3 DDHD1 DES DICER1 DPY19L1 DRAXIN DST DTX3L DUSP4 EHD1 EHD2 ENTREP2 EPHX1 ERAP1 FAM111A FAM111B FAM114A1 FAM13B FAT4 FERMT2 FHIP2A FICD FMNL3
FNDC3A FSTL1 FZD6 G3BP2 GGT5 GNS GPER1 GPR137B GPR162 GRIK4 HECTD2 HGSNAT HIF1AN HIPK1 HIPK3 HMGA2 HOOK3 HOXA9 HSPG2 HTR1B HYCC2 IFIT2 IFNWP19 IGSF3 IQGAP2
ITGA5 ITPRIP JAG1 KAT2B KBTBD8 KCTD14 KIAA0040 KLF5 KLHL42 KLRC4-KLRK1 LAMB1 LASP1 LEPROT LIX1L MACF1 MAP3K3 MCFD2 MICB MIR1915HG MORF4L1 MOSPD2 MRC2 MSI2 MSRB3 MTF2
MTMR9 NACC2 NCOA5 NEBL NEDD4 NES NMI NRBP1 NT5E NXPE3 OAS3 OSBPL8 OSMR OSTM1 OTUD4 PARP12 PARP9 PARVA PAX2 PDE4B PGM2L1 PHLPP2 PIK3R3 PKD2 POGLUT3
PPM1F PPP2R1B PRR3 PTAR1 PXDN QKI RAB15 RAB18 RAB5B RAB8B RASSF8 RCBTB2 RHOB RNF38 RNF43 ROCK2 RP5-850E9.3 RRBP1 SAMD4A SAMD5 SAMD9 SDCBP SECISBP2L SEMA3A SEMA3B
SEPTIN6 SERINC1 SERPINA5 SERPINB9 SERPINH1 SGCB SH3GLB1 SHC1 SHCBP1 SIK2 SLC35B4 SLC35D1 SLC35E2B SLC36A1 SLC9A2 SMAD6 SNED1 SOCS3 SOX9 SPATS2L SPRING1 SPRY4 SSH2 STS SUSD1
SYDE1 SYNM SYT1 TAF9B TAPBP TBC1D8 TET2 TFPI TGFB1I1 TGOLN2 THSD4 THSD7A TIAM1 TLR3 TM2D2 TMEM170B TMEM245 TMT1A TNFSF18 TNRC6A TNRC6B TNS2 TP53INP1 TRAK2 TRAM2
TRIB2 TTYH3 UHMK1 VIM VPS36 WDFY3 WWTR1 YAP1 ZBTB20 ZBTB38 ZBTB4 ZBTB5 ZC3HAV1 ZC3HAV1L ZCCHC24 ZCCHC3 ZEB1 ZEB2 ZFHX2 ZFHX4 ZMYND11 ZNF385A ZNF652 ZNF678 ZNF804A

Down-regulated or lower (250):
ZNF469 RHBDF2 THOC3 FARSB ASNS GJB3 MROH1 TJP3 ATP2C2 RPS6KA5 BNIP3 VEGFA GRB14 KLK7 HPS4 NTHL1 NAB2 CAMKK1 TRAF7 ZBTB7B SFXN4 RARG BEND7 BIN3 ARHGEF16
GALNT18 MACC1 CYB5A IRF6 LETMD1 SPICE1 PPP1R16A JUNB PRSS8 SH3YL1 SELENOO CALML4 BTBD2 MTFP1 AP1M2 LAD1 MAL2 ANAPC11 KLHDC4 RPL3 RUMY1 CCNP ARHGEF19 PKP3 FER1L4
ESRRA RSAD1 GRB7 MARVELD3 DHODH KDF1 FRAT2 CACTIN MXI1 CHID1 CHCHD1 BEX2 TC2N CLDN7 DUT NDUFA10 NPM3 CKMT1B TRABD GOLGA2P7 POLR3E TSTD1 CRB3 SH2D5 KCNH2
HSPBP1 GALNT3 SEMA4D HOMER1 GPT2 CDC42EP1 RNF223 ICAM5 PNPLA5 UNC13A ELFN2 EPN3 MAPK13 GIT1 PRR5-ARHGAP8 FAM131C C19orf48P PTDSS2 KCNH3 ATAD3B SDHB MED9 KSR2 CKMT1A PDK1
SLC3A2 RP5-862P8.2 RFC5 PTP4A3 CRYBG2 SLC7A5 MAFK IQANK1 KLHDC3 CDT1 FAM162A HMGA1 SDHAF3 MYO1D CACNB4 NOP53 RPL7 MYC MAP7 C10orf95 CMTM4 RPS28 WRAP73 GSR TPD52L1
KLC3 MAOB PRDM1 RAC3 PPM1J TMC4 ASIC1 DDN GDF15 PYCR1 METAP1 TMEM125 VGF GJB2 SGPP2 UQCRC2 RAB25 RIPK4 ALOXE3 ESRP1 KLK8 NOA1 PRDX5 CR2 SPINT2
ANKRD37 LSM4 RPLP2 INSR NHP2 COQ8A CYC1 MTIF2 TAF4B PRR5 EXOSC7 EPOP GAS6 ASPNAT MVD RAB26 RPS6 LARGE1 LSM7 PFDN2 MEF2C INSIG1 TUBE1 DNAAF5 CDC42BPG
SHTN1 GALNT6 RPS29 ELF3 MYBBP1A RPL8 BICDL2 DOT1L RBBP8NL RAB17 ACOXL KRTCAP3 PPP1R26 INSIG2 HK2 DVL1 FASTKD4 EIF3D TTN ANK3 RPL13 DENND1C JUND BCKDHA STC2
CHTF18 DHCR7 CCDC124 SF3B5 RPL34 UNG CROCCP2 AMDHD2 SRXN1 BSPRY PFDN6 NMNAT3 EPHA1 FBL PIM3 MDH2 PTPRF METTL5 IL18 ARRDC4 RP11-515E23.1 MRPS26 ANKRD29 OVOL1 TRIM72
SYK PKN1 PER1 MPV17L2 TBL3 BOP1 CLUH WDR74 REEP6 SLX9 LAMB3 SLC68A1 RAP1GAP2 TIMM13 ATP5F1D ANKZF1 STRA13 SLC39A3 THOP1 TASP1 HCG4P5 ZCCHC7 ADM MLST8 TIPIN
